Gene list: Cytokines Β-Cell Provides Genetics GSE137136 1
Species: Homo sapiens
Database: Enrichr library RNAseq Automatic GEO Signatures Human
Study: GSE137136
Set type: genes differentially expressed between conditions of a GEO RNA-seq study

Up-regulated or higher (250):
HLA-C LYN APOL3 LGALS3BP ACSL5 CLIC5 MPPE1 POLR1HASP APOL6 TRIM34 BTN3A3 APOBEC3F NUGGC RELB SLC12A7 PATL2 KIAA0040 TRIM21 DYNLT1 BTN3A1 GBP3 PSMA1 CIITA SOCS1 IL17RC
CMPK2 ETV7 APOL1 GVINP1 GIMAP2 MVP MAP3K8 HCG4P7 HCG4P5 PARP12 IL15 GSDMB NEURL3 CFLAR LINC01556 PARP8 HSD3B7 SP110 PML FBXO6 CASP7 CRYBG1 BATF2 HELZ2 GSDMD
NUCB1 IL15RA OAS3 WARS1 HCG4P11 PSMB9 HLA-DRA XXBAC-BPG181B23.6 IL12RB1 MMAA ZC3H12A MVB12A PSMA6 SLC28A3 LGALS17A RTP4 LYPD5 DGLUCY CDH1 IFI27 GBP1 ABCB1 TMEM140 IFIT5 CEBPD
IL18BP MT2A PLCH1 HLA-V CASP8 PLAAT3 L3MBTL4 ICAM1 PSMB10 IRF2 STARD5 SYNPO2 APOBEC3G RUFY4 HLA-B SP100 DDX60 ASPHD2 HEG1 GBP5 HLA-F PSME1 ISG15 TFAP2A ERAP2
IFIT2 MOB3C AP3B1 STX11 UTRN NAMPT GBP4 TRANK1 C1R GBP6 PARP3 MYD88 CASP4 STAT1 LY6E FLT3LG FKBP11 CXCL10 N4BP2L1 IFI35 NRP1 ABTB2 BLNK PIK3AP1 INO80
RSAD2 SAMHD1 NMI ZNFX1 RNF213 NLRC5 CTC-479C5.12 SP140 IRF1 KARS1 TAPBPL GBP2 SEPTIN6 OAS1 SLC17A8 PLAAT4 DENND3 PARP9 RIGI JAK2 CD74 BNIP5 HLA-H PHF11 IFIT3
BCO1 DGKG BST2 MGAM2 CARINH UNC93B1 TAP1 TRIM69 B2M CTSS LAP3 TRIM56 IFI6 ADAR STAT3 PLSCR1 GSTK1 EHD3 LRRTM2 GBP1P1 TRAFD1 CEACAM1 DTX3L ETV6 PRKD2
DAB2IP DNPEP PSME2 ERAP1 SHFL PARP10 CDK6 CD274 KCNMB2 CXCL12 CRIM1 IFIH1 CSF1 NFKB2 FAS AC007326.1 DDX60L IFI30 XXBAC-BPG248L24.12 MUC13 CCND1 SAMD9L STAT2 CD47 HLA-A
HABP2 PARP14 TAP2 OGFR IFIT1 CLIP3 MX1 APOBEC3D BTC IKBKE RIPK2 KCNT2 CASP10 XAF1 PTPRD RNF19B UBE2L6 PPP2R5B CTSO VAMP5 RMC1 CIMAP1B PSMB8 C19orf38 GOLGA7B
TYMP PLA1A RP11-61L23.2 RAG1 MLKL CCDC162P SEC16B EIF2AK2 HLA-E TCAF2 APOL2 C4A NUB1 EPSTI1 EHF PTPRK IRF9 BTN3A2 ISG20 BTN2A2 IRF8 MOV10 TAPBP FAM110C UBA7

Down-regulated or lower (250):
SKP2, ARL6IP6, NPNT, EIF3L, CGNL1, ESPN, EEF1E1, ADI1, PGM5, PRELID2, RAD1, DDAH1, ELAPOR2, CBLN2, NPY4R, STS, GLCCI1, SLC22A16, NPY4R2, CHRAC1, AHCY, DARS2, SLC16A7, GPR176, ST3GAL6,
PAICS, ARHGAP28, RNF168, REEP1, MRLN, CBX3, CENPL, RFLNB, ENHO, ADK, GSTO2, SMS, GSG1, CCDC138, EEF1B2, ALDH4A1, H2AZ1, EBP, ACVR1C, RAN, CYYR1, SGO2, IGFBP7, SPON1, RPS24,
GIPC2, GALNT16, MSH2, FBXO45, TRIM59, RASGRF1, TMEM72, BCAM, SLC25A3, PPP1R16B, TSPAN7, ZBTB44, EFCAB11, RFLNA, GNG4, IGFBP4, HSDL2, FAM20B, NUDT15, LAPTM5, LDLRAD3, LNPK, ARHGAP20, PHTF2, CYB5A,
ATRNL1, NUCKS1, FREM2, BRI3BP, GPC3, B3GLCT, MTARC1, EEF1A1, KCNH1, MPHOSPH6, CENPC, BAG1, RABEP1, SLC35G1, IFT56, HSPB6, LAMB3, GMNN, TMCC2, MPPED1, C1QTNF6, EEF1G, EDA, RAD21, H2AZ2,
TAF5, TSC22D3, ELOVL2, FAM161A, RPL23A, LRRC57, KANK2, PIGX, RPL4, GCSH, TMT1B, SUZ12, NELFCD, CENPQ, RPS23, TNFRSF11A, SASS6, PADI2, FAABTP, MARCHF3, COQ8A, CKAP2, DDX46, C2orf72, GMPS,
CDC7, SPDL1, P4HA3, DHRS13, SMIM24, NAP1L1, TTYH2, CDH8, WLS, SNRNP25, RPL6, PTGR1, KCTD16, YBX1, ARL6IP1, RPL12, LDHA, SEC11A, GAL3ST1, GLRX5, HPRT1, CTNNAL1, LSAMP, UNC5A, DEK,
RBBP7, TCEA3, CFAP20DC, SLC25A37, FANCM, RPS2P5, GRIA4, SCARA3, ASPH, HMSD, SLC3A1, CHST2, RP5-862P8.2, ERVMER34-1, ASNSD1, REPS2, HAUS2, DDX11L2, KITLG, NUP155, LSM3, DCBLD2, PRPS2, ASB9, VEGFD,
SLBP, IL17D, TYRO3, CKS2, NPAT, SLC13A2, MZT1, KCNK13, NPR1, ARSL, CMTM4, GPAT3, TUBB6, RPLP0, WI2-1896O14.1, ANPEP, APOA4, ST3GAL4, CERCAM, ENTPD3, GLRB, LSM5, RPS6, RASGEF1A, GPSM2,
UQCRH, EI24, LONRF2, CYTIP, C3orf80, RNF130, CCNF, RP1-152L7.5, SLC16A1, LRIG1, UBXN8, PLXND1, NETO2, PDCD5, HNRNPA1, MSH6, SMC3, FAM216A, PRADC1, ZNF850, POLE2, PRPS1, GPC6, RPL14, PFKFB2,
CHEK1, MME, HAVCR1, PIGW, RPS3A, ILDR2, UGT2B7, PTDSS1, C8orf33, ICMT, OSR2, YWHAH, TOMM5, SLC1A1, SIGMAR1, TIFA, SNX5, SERTM1, DLAT, MRE11, NET1, AKR7A2, SNRPD1, PPP1R3E, RAI14
